Set: BRD-A84524947_1-(3,4-bis(benzyloxy)-2,5-difluorophenyl)-2-(methylamino)ethanol KLK-37_MCF7_6.0_h_10.0_um
Species: Homo sapiens
Database: Harmonizome dataset LINCS L1000 CMAP Signatures of Differentially Expressed Genes for Small Molecules
Set type: small molecule perturbation
Association: gene-small molecule associations by differential expression of gene following small molecule perturbation
Measurement: gene expression by L1000 assay

Increased expression (58):
CCNG2 HMGCR SEMA3C AZGP1 DACH1 SCGB2A2 CYP51A1 SREBF1 TRIM16 IGFBP5 SFRP4 IER3 FADS1 CCL20 CES1 BHLHE40 SLC38A1 PIP NEDD9 AREG ACLY RRAGD SREBF2 LSS LEF1
DHCR7 DPYSL2 HSD17B7 INSIG1 CYP1B1 EZR TPSAB1 DHCR24 TKT CFD SCD ALCAM SCNN1A KTN1 DUSP4 PRAME ELOVL5 SQLE FASN EIF4G1 TRIM2 G6PD PNKP IQGAP1 MSMO1
LDLR HMGCS1 SLC12A2 DDIT4 SLC2A6 FDFT1 IGFBP2 EMP1

Decreased expression (32):
- YME1L1 (YME1 like 1 ATPase)
- CA1 (carbonic anhydrase 1)
- ID2 (inhibitor of DNA binding 2)
- HLA-DQB1 (major histocompatibility complex, class II, DQ beta 1)
- IFIT1 (interferon induced protein with tetratricopeptide repeats 1)
- MGLL (monoglyceride lipase)
- ISG15 (ISG15 ubiquitin like modifier)
- TCTA (T cell leukemia translocation altered)
- ALDH7A1 (aldehyde dehydrogenase 7 family member A1)
- HNRNPH3 (heterogeneous nuclear ribonucleoprotein H3)
- TXNDC9 (thioredoxin domain containing 9)
- FOXC1 (forkhead box C1)
- CA2 (carbonic anhydrase 2)
- MT1E (metallothionein 1E)
- PROM1 (prominin 1)
- ANXA1 (annexin A1)
- GREM1 (gremlin 1, DAN family BMP antagonist)
- AQP1 (aquaporin 1 (Colton blood group))
- CPE (carboxypeptidase E)
- POSTN (periostin)
- CRYAB (crystallin alpha B)
- MARCKS (myristoylated alanine rich protein kinase C substrate)
- TMEM176B (transmembrane protein 176B)
- 1060P11.3
- TRAPPC4 (trafficking protein particle complex subunit 4)
- PLAC8 (placenta associated 8)
- SCG5 (secretogranin V)
- MT1M (metallothionein 1M)
- SLC4A4 (solute carrier family 4 member 4)
- MAP4K4 (mitogen-activated protein kinase kinase kinase kinase 4)
- FABP5 (fatty acid binding protein 5)
- KAT6B (lysine acetyltransferase 6B)
